Gene set: Genes Up-Regulated In HD Vs Control iPSCs After 80 D Of Differentiation GSE109534
Species: Mus musculus
Database: Enrichr library HDSigDB Mouse 2021
Study: GSE109534
Set type: gene signatures collected for Huntington's disease research
Resource: https://www.hdinhd.org/

Genes (46):
- Alg10 (ALG10 alpha-1,2-glucosyltransferase)
- Alyreffm7 (Aly/REF export factor family member 7)
- Atf5 (activating transcription factor 5)
- Ccdc163 (coiled-coil domain containing 163)
- Col22a1 (collagen, type XXII, alpha 1)
- Ddx39a (DEAD box helicase 39a)
- Dusp5 (dual specificity phosphatase 5)
- Fam135b (family with sequence similarity 135, member B)
- Fen1 (flap structure specific endonuclease 1)
- Gadd45b (growth arrest and DNA-damage-inducible 45 beta)
- Gipc3 (GIPC PDZ domain containing family, member 3)
- Glrx5 (glutaredoxin 5)
- Gstm2 (glutathione S-transferase, mu 2)
- Gstm5 (glutathione S-transferase, mu 5)
- Gstm7 (glutathione S-transferase, mu 7)
- Guca1a (guanylate cyclase activator 1a (retina))
- H2ac12 (H2A clustered histone 12)
- H2ac13 (H2A clustered histone 13)
- H2ac19 (H2A clustered histone 19)
- H2ac22 (H2A clustered histone 22)
- H2ac23 (H2A clustered histone 23)
- H2ac4 (H2A clustered histone 4)
- H2aj (H2J.A histone)
- H2bc18 (H2B clustered histone 18)
- H2bc6 (H2B clustered histone 6)
- H3c13 (H3 clustered histone 13)
- Hmx1 (H6 homeobox 1)
- Itm2a (integral membrane protein 2A)
- Khdrbs3 (KH domain containing, RNA binding, signal transduction associated 3)
- Klf2 (Kruppel-like transcription factor 2 (lung))
- Krt75 (keratin 75)
- Mgll (monoglyceride lipase)
- Mpz (myelin protein zero)
- Neurod4 (neurogenic differentiation 4)
- Nptx1 (neuronal pentraxin 1)
- Orc6 (origin recognition complex, subunit 6)
- Plaur (plasminogen activator, urokinase receptor)
- Sgk1 (serum/glucocorticoid regulated kinase 1)
- Slc17a7 (solute carrier family 17 (sodium-dependent inorganic phosphate cotransporter), member 7)
- Slc2a3 (solute carrier family 2 (facilitated glucose transporter), member 3)
- Slc30a3 (solute carrier family 30 (zinc transporter), member 3)
- Snai1 (snail family zinc finger 1)
- Snhg3 (small nucleolar RNA host gene 3)
- Stk17b (serine/threonine kinase 17b (apoptosis-inducing))
- Tmprss13 (transmembrane protease, serine 13)
- Trh (thyrotropin releasing hormone)
